AB-33-VM36_1uM
Homo sapiens, Harmonizome dataset NIBR DRUG-seq U2OS MoA Box Gene Expression Profiles

Dose=1uM, Mizoribine, Immunosuppressive targeting ATIC, IMPDH1, IMPDH2, GMPS (Novartis, 104762)

Link: https://pubchem.ncbi.nlm.nih.gov/compound/104762
Set type: drug perturbation
Association: gene-drug perturbation associations by differential expression of gene following drug perturbation
Measurement: gene expression by RNA-seq

Increased expression (3):
- BUD31 (BUD31 spliceosome associated protein)
- PPDPF (pancreatic progenitor cell differentiation and proliferation factor)
- TNNT1 (troponin T1, slow skeletal type)
